LJP005 A549 24H-mitoxantrone-0.12
Homo sapiens, Enrichr library LINCS L1000 Chem Pert

Set type: genes differentially expressed after treatment with a drug or compound
Resource: https://clue.io/

Up-regulated or higher (67):
- RBKS (ribokinase)
- NDUFA13 (NADH:ubiquinone oxidoreductase subunit A13)
- GOLGA8B (golgin A8 family member B)
- KCNMA1 (potassium calcium-activated channel subfamily M alpha 1)
- INHBB (inhibin subunit beta B)
- CXCL13 (C-X-C motif chemokine ligand 13)
- LPAR2 (lysophosphatidic acid receptor 2)
- GSN (gelsolin)
- DKK3 (dickkopf Wnt signaling pathway inhibitor 3)
- YPEL5 (yippee like 5)
- STC1 (stanniocalcin 1)
- TRIM22 (tripartite motif containing 22)
- PON2 (paraoxonase 2)
- DUSP14 (dual specificity phosphatase 14)
- INPP1 (inositol polyphosphate-1-phosphatase)
- KIZ (kizuna centrosomal protein)
- TRIM29 (tripartite motif containing 29)
- H2AC6 (H2A clustered histone 6)
- SDC4 (syndecan 4)
- KRT17 (keratin 17)
- CYFIP2 (cytoplasmic FMR1 interacting protein 2)
- ORAI3 (ORAI calcium release-activated calcium modulator 3)
- AREG (amphiregulin)
- CADM1 (cell adhesion molecule 1)
- KCNN4 (potassium calcium-activated channel subfamily N member 4)
- RALGDS (ral guanine nucleotide dissociation stimulator)
- DSP (desmoplakin)
- TP53I3 (tumor protein p53 inducible protein 3)
- CCL5 (C-C motif chemokine ligand 5)
- FZD6 (frizzled class receptor 6)
- EPAS1 (endothelial PAS domain protein 1)
- FOSB (FosB proto-oncogene, AP-1 transcription factor subunit)
- GSDME (gasdermin E)
- FADS3 (fatty acid desaturase 3)
- ZNF91 (zinc finger protein 91)
- CFB (complement factor B)
- FAS (Fas cell surface death receptor)
- PTN (pleiotrophin)
- JUNB (JunB proto-oncogene, AP-1 transcription factor subunit)
- BEX4 (brain expressed X-linked 4)
- DUSP1 (dual specificity phosphatase 1)
- ABCG1 (ATP binding cassette subfamily G member 1)
- MICALL1 (MICAL like 1)
- GNAI1 (G protein subunit alpha i1)
- CCDC92 (coiled-coil domain containing 92)
- RTN1 (reticulon 1)
- ABCC5 (ATP binding cassette subfamily C member 5)
- CXCL10 (C-X-C motif chemokine ligand 10)
- DUSP2 (dual specificity phosphatase 2)
- RNASE6 (ribonuclease A family member 6)
- TIGAR (TP53 induced glycolysis regulatory phosphatase)
- ANKRA2 (ankyrin repeat family A member 2)
- SEMA3C (semaphorin 3C)
- ADAMTS5 (ADAM metallopeptidase with thrombospondin type 1 motif 5)
- CDKN1A (cyclin dependent kinase inhibitor 1A)
- SPATA20 (spermatogenesis associated 20)
- FOSL2 (FOS like 2, AP-1 transcription factor subunit)
- STAB1 (stabilin 1)
- SFN (stratifin)
- GADD45A (growth arrest and DNA damage inducible alpha)
- MME (membrane metalloendopeptidase)
- ZMAT3 (zinc finger matrin-type 3)
- TOR1A (torsin family 1 member A)
- ADAM28 (ADAM metallopeptidase domain 28)
- PMAIP1 (phorbol-12-myristate-13-acetate-induced protein 1)
- KRT6A (keratin 6A)
- ABCA1 (ATP binding cassette subfamily A member 1)

Down-regulated or lower (127):
- CDC20 (cell division cycle 20)
- UBE2S (ubiquitin conjugating enzyme E2 S)
- YKT6 (YKT6 vesicular SNARE protein)
- CDCA8 (cell division cycle associated 8)
- POLE2 (DNA polymerase epsilon 2, accessory subunit)
- KIF11 (kinesin family member 11)
- DTL (denticleless E3 ubiquitin protein ligase adapter)
- MYBL2 (MYB proto-oncogene like 2)
- LTF (lactotransferrin)
- CDC25A (cell division cycle 25A)
- ANP32E (acidic nuclear phosphoprotein 32 family member E)
- CEACAM6 (CEA cell adhesion molecule 6)
- NUP85 (nucleoporin 85)
- CENPN (centromere protein N)
- RFC2 (replication factor C subunit 2)
- VCAM1 (vascular cell adhesion molecule 1)
- H4C3 (H4 clustered histone 3)
- CXCL14 (C-X-C motif chemokine ligand 14)
- ASF1B (anti-silencing function 1B histone chaperone)
- AURKA (aurora kinase A)
- FEN1 (flap structure-specific endonuclease 1)
- CDK1 (cyclin dependent kinase 1)
- RRM2 (ribonucleotide reductase regulatory subunit M2)
- KIF4A (kinesin family member 4A)
- TPX2 (TPX2 microtubule nucleation factor)
- SKA1 (spindle and kinetochore associated complex subunit 1)
- SRSF6 (serine and arginine rich splicing factor 6)
- TMPO (thymopoietin)
- PRC1 (protein regulator of cytokinesis 1)
- NCAPG2 (non-SMC condensin II complex subunit G2)
- CCNB2 (cyclin B2)
- TRIP13 (thyroid hormone receptor interactor 13)
- E2F8 (E2F transcription factor 8)
- MCM3 (minichromosome maintenance complex component 3)
- MAFB (MAF bZIP transcription factor B)
- MCM5 (minichromosome maintenance complex component 5)
- DCN (decorin)
- HMGB2 (high mobility group box 2)
- CDC6 (cell division cycle 6)
- HJURP (Holliday junction recognition protein)
- KIF14 (kinesin family member 14)
- KPNA2 (karyopherin subunit alpha 2)
- MCM6 (minichromosome maintenance complex component 6)
- CDCA3 (cell division cycle associated 3)
- RBP1 (retinol binding protein 1)
- LBR (lamin B receptor)
- USP1 (ubiquitin specific peptidase 1)
- CENPU (centromere protein U)
- NCAPG (non-SMC condensin I complex subunit G)
- BIRC5 (baculoviral IAP repeat containing 5)
- FOXM1 (forkhead box M1)
- CLDN3 (claudin 3)
- CKS2 (CDC28 protein kinase regulatory subunit 2)
- RFC5 (replication factor C subunit 5)
- KIF23 (kinesin family member 23)
- TACC3 (transforming acidic coiled-coil containing protein 3)
- FBXO5 (F-box protein 5)
- CXCL8 (C-X-C motif chemokine ligand 8)
- ESPL1 (extra spindle pole bodies like 1, separase)
- MKI67 (marker of proliferation Ki-67)
- PRIM1 (DNA primase subunit 1)
- BUB1 (BUB1 mitotic checkpoint serine/threonine kinase)
- ELANE (elastase, neutrophil expressed)
- NEK2 (NIMA related kinase 2)
- TK1 (thymidine kinase 1)
- RACGAP1 (Rac GTPase activating protein 1)
- GTSE1 (G2 and S-phase expressed 1)
- MCM10 (minichromosome maintenance 10 replication initiation factor)
- OIP5 (Opa interacting protein 5)
- MCUB (mitochondrial calcium uniporter dominant negative subunit beta)
- STMN1 (stathmin 1)
- UBE2C (ubiquitin conjugating enzyme E2 C)
- SLC39A8 (solute carrier family 39 member 8)
- STIL (STIL centriolar assembly protein)
- UNG (uracil DNA glycosylase)
- NDC80 (NDC80 kinetochore complex component)
- DLGAP5 (DLG associated protein 5)
- EMP3 (epithelial membrane protein 3 (MAM blood group))
- JPT1 (Jupiter microtubule associated homolog 1)
- SPC25 (SPC25 component of NDC80 kinetochore complex)
- NEIL3 (nei like DNA glycosylase 3)
- TTK (TTK protein kinase)
- NUSAP1 (nucleolar and spindle associated protein 1)
- IGFBP4 (insulin like growth factor binding protein 4)
- SMC4 (structural maintenance of chromosomes 4)
- EXO1 (exonuclease 1)
- CEP55 (centrosomal protein 55)
- PLK1 (polo like kinase 1)
- GINS1 (GINS complex subunit 1)
- DSCC1 (DNA replication and sister chromatid cohesion 1)
- PBK (PDZ binding kinase)
- ORC6 (origin recognition complex subunit 6)
- SHCBP1 (SHC binding and spindle associated 1)
- TOP2A (DNA topoisomerase II alpha)
- KIF18B (kinesin family member 18B)
- CENPE (centromere protein E)
- IMPA2 (inositol monophosphatase 2)
- LPL (lipoprotein lipase)
- FANCI (FA complementation group I)
- PCLAF (PCNA clamp associated factor)
- DEPDC1 (DEP domain containing 1)
- RFC3 (replication factor C subunit 3)
- PSPH (phosphoserine phosphatase)
- CENPF (centromere protein F)
- HBB (hemoglobin subunit beta)
- HMMR (hyaluronan mediated motility receptor)
- SPAG5 (sperm associated antigen 5)
- ATAD2 (ATPase family AAA domain containing 2)
- ASPM (assembly factor for spindle microtubules)
- MCM4 (minichromosome maintenance complex component 4)
- CCNA2 (cyclin A2)
- PLK4 (polo like kinase 4)
- S100A12 (S100 calcium binding protein A12)
- CENPA (centromere protein A)
- AEBP1 (AE binding protein 1)
- WDHD1 (WD repeat and HMG-box DNA binding protein 1)
- GINS2 (GINS complex subunit 2)
- AURKB (aurora kinase B)
- FABP7 (fatty acid binding protein 7)
- PLIN2 (perilipin 2)
- CDKN3 (cyclin dependent kinase inhibitor 3)
- BRCA1 (BRCA1 DNA repair associated)
- DBF4 (DBF4-CDC7 kinase regulatory subunit)
- LAMP5 (lysosome associated membrane protein 5)
- NCAPH (non-SMC condensin I complex subunit H)
- MAD2L1 (mitotic arrest deficient 2 like 1)
- MELK (maternal embryonic leucine zipper kinase)
